# LJP009 A375 24H-JWE-035-1.11

Organism: Homo sapiens
Source: Enrichr library LINCS L1000 Chem Pert
Set type: genes differentially expressed after treatment with a drug or compound
Resource: https://clue.io/

Up-regulated or higher (53):
- ABCF3 (ATP binding cassette subfamily F member 3)
- ABHD2 (abhydrolase domain containing 2, acylglycerol lipase)
- ADIRF (adipogenesis regulatory factor)
- ALCAM (activated leukocyte cell adhesion molecule)
- ALDH1A3 (aldehyde dehydrogenase 1 family member A3)
- ALDOA (aldolase, fructose-bisphosphate A)
- BTG2 (BTG anti-proliferation factor 2)
- CDKN1A (cyclin dependent kinase inhibitor 1A)
- CES1 (carboxylesterase 1)
- CHGB (chromogranin B)
- CSRP1 (cysteine and glycine rich protein 1)
- CYFIP2 (cytoplasmic FMR1 interacting protein 2)
- DDB2 (damage specific DNA binding protein 2)
- DNAJC6 (DnaJ heat shock protein family (Hsp40) member C6)
- DSP (desmoplakin)
- EEF1A2 (eukaryotic translation elongation factor 1 alpha 2)
- EPAS1 (endothelial PAS domain protein 1)
- FBP1 (fructose-bisphosphatase 1)
- FDXR (ferredoxin reductase)
- GDF15 (growth differentiation factor 15)
- GSN (gelsolin)
- H2BC12 (H2B clustered histone 12)
- HACD1 (3-hydroxyacyl-CoA dehydratase 1)
- INSM1 (INSM transcriptional repressor 1)
- ISG15 (ISG15 ubiquitin like modifier)
- KRT18 (keratin 18)
- MARCKSL1 (MARCKS like 1)
- MME (membrane metalloendopeptidase)
- MT1E (metallothionein 1E)
- MT1F (metallothionein 1F)
- MT1G (metallothionein 1G)
- MT1H (metallothionein 1H)
- MT1HL1 (metallothionein 1H like 1)
- MT1X (metallothionein 1X)
- MT2A (metallothionein 2A)
- NACC2 (NACC family member 2)
- NR4A2 (nuclear receptor subfamily 4 group A member 2)
- NR4A3 (nuclear receptor subfamily 4 group A member 3)
- PHLDA1 (pleckstrin homology like domain family A member 1)
- PHLDA2 (pleckstrin homology like domain family A member 2)
- PTP4A1 (protein tyrosine phosphatase 4A1)
- RPS27L (ribosomal protein S27 like)
- RRAGD (Ras related GTP binding D)
- SERINC5 (serine incorporator 5)
- SLC16A6 (solute carrier family 16 member 6)
- SLC26A2 (solute carrier family 26 member 2)
- SLC35E3 (solute carrier family 35 member E3)
- TMSB15A (thymosin beta 15A)
- TNS1 (tensin 1)
- TP53 (tumor protein p53)
- TPD52L1 (TPD52 like 1)
- VAT1 (vesicle amine transport 1)
- ZMAT3 (zinc finger matrin-type 3)

Down-regulated or lower (32):
ABCG2 ADH1B ANK3 C1S CA12 CDC25A CDC42 CDH11 CHEK2 CRELD2 CXCL1 CXCL8 DACH1 FCGBP GJA1 H2BC8 IL1R2 LRRC17 LTF MNDA NAMPT PARP2 PDIA3 PLBD1 PLXNC1
POLE2 RARRES1 RGS1 S100A9 SERPINE2 TNFRSF11B VCAM1
